Organism: Homo sapiens
Source: Harmonizome dataset Tahoe Therapeutics Tahoe 100M Perturbation Atlas
Set type: drug perturbation
Association: gene-drug perturbation associations by differential expression of gene following drug perturbation
Measurement: gene expression by RNA-seq

Increased expression (100):
- GAPDH (glyceraldehyde-3-phosphate dehydrogenase)
- CD44 (CD44 molecule (IN blood group))
- SERPINE1 (serpin family E member 1)
- ENO1 (enolase 1)
- HSP90AB1 (heat shock protein 90 alpha family class B member 1)
- PLOD2 (procollagen-lysine,2-oxoglutarate 5-dioxygenase 2)
- DCBLD2 (discoidin, CUB and LCCL domain containing 2)
- ANKRD28 (ankyrin repeat domain 28)
- ITGA2 (integrin subunit alpha 2)
- LDHA (lactate dehydrogenase A)
- UACA (uveal autoantigen with coiled-coil domains and ankyrin repeats)
- PABPC1 (poly(A) binding protein cytoplasmic 1)
- FN1 (fibronectin 1)
- FNDC3B (fibronectin type III domain containing 3B)
- TOP2A (DNA topoisomerase II alpha)
- NUCKS1 (nuclear casein kinase and cyclin dependent kinase substrate 1)
- ANTXR1 (ANTXR cell adhesion molecule 1)
- PHLDA1 (pleckstrin homology like domain family A member 1)
- ITGB1 (integrin subunit beta 1)
- STC1 (stanniocalcin 1)
- TPI1 (triosephosphate isomerase 1)
- TXNIP (thioredoxin interacting protein)
- AHNAK (AHNAK nucleoprotein)
- MAP1B (microtubule associated protein 1B)
- HSP90AA1 (heat shock protein 90 alpha family class A member 1)
- NR3C1 (nuclear receptor subfamily 3 group C member 1)
- SYAP1 (synapse associated protein 1)
- IGF2 (insulin like growth factor 2)
- DST (dystonin)
- P4HA1 (prolyl 4-hydroxylase subunit alpha 1)
- GLIS3 (GLIS family zinc finger 3)
- ANXA2 (annexin A2)
- EEF2 (eukaryotic translation elongation factor 2)
- RPL12 (ribosomal protein L12)
- LOX (lysyl oxidase)
- ATP2B1 (ATPase plasma membrane Ca2+ transporting 1)
- PPFIBP1 (PPFIB scaffold protein 1)
- AXL (AXL receptor tyrosine kinase)
- COL6A3 (collagen type VI alpha 3 chain)
- MT2A (metallothionein 2A)
- TUBB (tubulin beta class I)
- ZBTB38 (zinc finger and BTB domain containing 38)
- CDCP1 (CUB domain containing protein 1)
- YWHAZ (tyrosine 3-monooxygenase/tryptophan 5-monooxygenase activation protein zeta)
- ATP2B4 (ATPase plasma membrane Ca2+ transporting 4)
- INHBA (inhibin subunit beta A)
- MSN (moesin)
- TGFBI (transforming growth factor beta induced)
- TIMP1 (TIMP metallopeptidase inhibitor 1)
- EIF1 (eukaryotic translation initiation factor 1)
- KPNA4 (karyopherin subunit alpha 4)
- TNNC1 (troponin C1, slow skeletal and cardiac type)
- TFPI (tissue factor pathway inhibitor)
- BASP1 (brain abundant membrane attached signal protein 1)
- TENM2 (teneurin transmembrane protein 2)
- PMEPA1 (prostate transmembrane protein, androgen induced 1)
- ENPP1 (ectonucleotide pyrophosphatase/phosphodiesterase 1)
- NF1 (neurofibromin 1)
- TBC1D5 (TBC1 domain family member 5)
- DNMBP (dynamin binding protein)
- EIF4G2 (eukaryotic translation initiation factor 4 gamma 2)
- RNF24 (ring finger protein 24)
- LAMC1 (laminin subunit gamma 1)
- MKI67 (marker of proliferation Ki-67)
- RPS12 (ribosomal protein S12)
- CEP112 (centrosomal protein 112)
- PRSS23 (serine protease 23)
- RPL7 (ribosomal protein L7)
- PTPN14 (protein tyrosine phosphatase non-receptor type 14)
- MYL12B (myosin light chain 12B)
- HIF1A (hypoxia inducible factor 1 subunit alpha)
- MT1X (metallothionein 1X)
- MYO10 (myosin X)
- YBX3 (Y-box binding protein 3)
- RND3 (Rho family GTPase 3)
- SON (SON DNA and RNA binding protein)
- SMAD3 (SMAD family member 3)
- RPS2 (ribosomal protein S2)
- DDX5 (DEAD-box helicase 5)
- CENPF (centromere protein F)
- CLTC (clathrin heavy chain)
- RPL32 (ribosomal protein L32)
- NAV1 (neuron navigator 1)
- EDIL3 (EGF like and discoidin domains 3)
- TAGLN2 (transgelin 2)
- SET (SET nuclear proto-oncogene)
- VEGFC (vascular endothelial growth factor C)
- VCL (vinculin)
- DIAPH3 (diaphanous related formin 3)
- TPX2 (TPX2 microtubule nucleation factor)
- XRN2 (5'-3' exoribonuclease 2)
- PFN1 (profilin 1)
- ATRX (ATRX chromatin remodeler)
- CSDE1 (cold shock domain containing E1)
- RPL8 (ribosomal protein L8)
- ASPM (assembly factor for spindle microtubules)
- CALU (calumenin)
- ACTR3 (actin related protein 3)
- WWOX (WW domain containing oxidoreductase)
- ITGA3 (integrin subunit alpha 3)

Decreased expression (100):
- HSP90B1 (heat shock protein 90 beta family member 1)
- PTMA (prothymosin alpha)
- CDH13 (cadherin 13)
- HSPA5 (heat shock protein family A (Hsp70) member 5)
- SIPA1L3 (signal induced proliferation associated 1 like 3)
- KCNMA1 (potassium calcium-activated channel subfamily M alpha 1)
- VIM (vimentin)
- ASPH (aspartate beta-hydroxylase)
- TPT1 (tumor protein, translationally-controlled 1)
- PFKFB4 (6-phosphofructo-2-kinase/fructose-2,6-biphosphatase 4)
- RPLP1 (ribosomal protein lateral stalk subunit P1)
- RPL35A (ribosomal protein L35a)
- HMGA2 (high mobility group AT-hook 2)
- DTNA (dystrobrevin alpha)
- APBB2 (amyloid beta precursor protein binding family B member 2)
- RPS24 (ribosomal protein S24)
- IER3 (immediate early response 3)
- AGAP1 (ArfGAP with GTPase domain, ankyrin repeat and PH domain 1)
- MAML3 (mastermind like transcriptional coactivator 3)
- CAVIN1 (caveolae associated protein 1)
- WSB1 (WD repeat and SOCS box containing 1)
- CXCL8 (C-X-C motif chemokine ligand 8)
- ADM (adrenomedullin)
- INTS6 (integrator complex subunit 6)
- ZFAND3 (zinc finger AN1-type containing 3)
- SLC25A37 (solute carrier family 25 member 37)
- ANKRD11 (ankyrin repeat domain 11)
- BTG1 (BTG anti-proliferation factor 1)
- RPL38 (ribosomal protein L38)
- P4HB (prolyl 4-hydroxylase subunit beta)
- TMSB10 (thymosin beta 10)
- TAS2R14 (taste 2 receptor member 14)
- SDK1 (sidekick cell adhesion molecule 1)
- RPS27A (ribosomal protein S27a)
- LRRC23 (leucine rich repeat containing 23)
- APOLD1 (apolipoprotein L domain containing 1)
- RASA3 (RAS p21 protein activator 3)
- EGR1 (early growth response 1)
- RPL31 (ribosomal protein L31)
- RPL23 (ribosomal protein L23)
- COL7A1 (collagen type VII alpha 1 chain)
- RABGEF1 (RAB guanine nucleotide exchange factor 1)
- FMN1 (formin 1)
- SHISA5 (shisa family member 5)
- HM13 (histocompatibility minor 13)
- HNRNPH1 (heterogeneous nuclear ribonucleoprotein H1)
- DLG1 (discs large MAGUK scaffold protein 1)
- MCL1 (MCL1 apoptosis regulator, BCL2 family member)
- RPS16 (ribosomal protein S16)
- POLR2A (RNA polymerase II subunit A)
- NUFIP2 (nuclear FMR1 interacting protein 2)
- GRB10 (growth factor receptor bound protein 10)
- GNB1 (G protein subunit beta 1)
- SEMA4B (semaphorin 4B)
- TRIO (trio Rho guanine nucleotide exchange factor)
- GOLGA4 (golgin A4)
- FRMD4A (FERM domain containing 4A)
- FBXO11 (F-box protein 11)
- HLA-B (major histocompatibility complex, class I, B)
- RPS13 (ribosomal protein S13)
- FGFR1 (fibroblast growth factor receptor 1)
- COL1A1 (collagen type I alpha 1 chain)
- KPNB1 (karyopherin subunit beta 1)
- NUMB (NUMB endocytic adaptor protein)
- RPLP2 (ribosomal protein lateral stalk subunit P2)
- ADARB1 (adenosine deaminase RNA specific B1)
- TBCA (tubulin folding cofactor A)
- RPS20 (ribosomal protein S20)
- TAF15 (TATA-box binding protein associated factor 15)
- MYL12A (myosin light chain 12A)
- SAMD4A (sterile alpha motif domain containing 4A)
- AFF3 (ALF transcription elongation factor 3)
- SLC25A36 (solute carrier family 25 member 36)
- CMIP (c-Maf inducing protein)
- CLMP (CXADR like cell adhesion molecule)
- GOLGB1 (golgin B1)
- ERC1 (ELKS/RAB6-interacting/CAST family member 1)
- RAD51B (RAD51 paralog B)
- ATG7 (autophagy related 7)
- RPTOR (regulatory associated protein of MTOR complex 1)
- CAMTA1 (calmodulin binding transcription activator 1)
- GPHN (gephyrin)
- TM4SF1 (transmembrane 4 L six family member 1)
- EEF1D (eukaryotic translation elongation factor 1 delta)
- RRBP1 (ribosome binding protein 1)
- ZMYND8 (zinc finger MYND-type containing 8)
- STPG4 (sperm-tail PG-rich repeat containing 4)
- PDXK (pyridoxal kinase)
- HPCAL1 (hippocalcin like 1)
- ASH1L (ASH1 like histone lysine methyltransferase)
- RERE (arginine-glutamic acid dipeptide repeats)
- RPS25 (ribosomal protein S25)
- RPS29 (ribosomal protein S29)
- TNS1 (tensin 1)
- SCD (stearoyl-CoA desaturase)
- KDM3A (lysine demethylase 3A)
- GCC2 (GRIP and coiled-coil domain containing 2)
- HNRNPA2B1 (heterogeneous nuclear ribonucleoprotein A2/B1)
- IARS1 (isoleucyl-tRNA synthetase 1)
- KANSL1 (KAT8 regulatory NSL complex subunit 1)

Gene set: 9-ING-41_HOP62
9-ING-41 perturbation in HOP62 cell line (Tahoe Therapeutics)
